BRD-K45979235
Homo sapiens, Harmonizome dataset LINCS L1000 CMAP Chemical Perturbation Consensus Signatures

Set type: small molecule perturbation
Association: gene-small molecule associations by differential expression of gene following small molecule perturbation
Measurement: gene expression by L1000 assay

Increased expression (229):
VDAC1, GAGE1, HLA-DRB6, TLR5, FCGR2B, CD86, FCGR2A, HSD17B11, RNASE6, SNRPF, TPM1, RPS15A, PALLD, SCAND1, COPS4, HLA-DRA, MSH6, HLA-DPA1, RPA3, DAB2, ACTA2, NDUFB5, HLA-DMA, RWDD1, HLA-DMB,
PLA2G3, STAB1, MARCHF1, RPL22, RNPS1, GCFC2, MAOA, NUP205, CLEC4A, ENTPD1, COL4A3, RPS27A, ERO1A, MRAP, CLEC7A, AHR, STAC, EMP2, MUC1, LUM, CXCL13, FCER2, DDR2, PGRMC1, SYK,
EVI2A, TMLHE, GNA15, SLC4A1AP, MYEF2, TLR2, C1QB, CLDN4, NXT1, HSD3B2, SNX2, PKD1L1-AS1, LOC100130331, HLA-DQB2, CNGB3, FASTKD3, COMMD8, CTSC, MGST2, PSG4, UFSP2, PER3, HOXB6, KLHL29, PCDH17,
MRPL9, FAM66D, DYNC2LI1, CSF2RA, MFAP4, COL3A1, CD302, CEP83, FPGT, SPARCL1, RNLS, SELL, MMP1, EIF2B2, CEL, MUC4, CD163, SAMSN1, THUMPD2, METTL18, CSN3, BANK1, TIMM9, MRPL17, POT1,
RANBP17, CCNA2, MAP2K6, ATG10, EOLA2-DT, HDAC2, MRPL48, ANXA4, MECOM, NSG2, ARL5A, COPS6, MRPL40, CEP170, POLR1F, MS4A4A, PTPRC, NIPSNAP3B, RRAD, TNFSF4, SF3B5, SH2D3C, UTP11, C1QA, HHEX,
PRKY, CCL11, MRPS22, COL1A1, MEAF6, MS4A6A, HS3ST3B1, LY86, SFTPB, ARHGAP24, NDUFS4, CD55, KLF5, LATS1, DMBT1, C1orf50, NAA11, RBMS3, ICAM3, RABGAP1, FCGBP, LST1, LAMA2, MYL12A, CCL21,
PIBF1, DUOX1, FOXN3-AS2, ZWINT, POLR2C, ACTR10, IRAK3, TIMP3, ANXA6, PIGK, SNX24, LRRC17, DDX60, ITGA2, CASQ1, C7, CD320, MMP12, SPINK5, COL1A2, MRPL22, FGF23, PSMA3, RALGPS2, RFC4,
SERPINB1, PFDN4, PCSK2, TFPI, ZNF23, CLEC2B, ADGRF5, CD22, LAMTOR3, NCF4, HERC3, RNASE1, HAND1, PCDH11X, IGFBP5, CSN2, MMP27, COL6A3, BCL2, GBE1, TBX6, PAM, FGF20, DDX47, NAGA,
SFN, TRDMT1, TBCB, GIMAP6, MS4A5, ADAM8, SF3A3, ADAM28, LY96, PSG7, RECK, SERPINB13, MNAT1, HLA-DRB1, GP5, NME7, ANXA2P2, ALOX5AP, TSPYL1, SNRNP27, PTPN12, ADH7, ANKS1A, MRPS33, APOO,
VIM, JCHAIN, METTL5, THYN1

Decreased expression (233):
LRPAP1 CNMD RPS23 GIT1 THOP1 RPL32 KIF21B RPS18 RPL23A ADAMTS13 DMTN OPRK1 RPL37A RPL41 FURIN TRIM17 MST1 UBE4A LGALS8 BLCAP ZNF446 EEF1A1 EVL IGHMBP2 EML3
RPL19 GALR3 GPR137 COL11A2 TMPRSS6 NR3C1 ARHGAP33 ATG2A CAMP PRL SLC11A2 KANK1 AMBP GRIK5 RPS24 DNAJA4 APOM CTRL RPS10 BMP6 PROC IRF2BP1 TESK2 APBB1 RBM38
GCK CRHR1 EEIG1 ZNF215 OPLAH NNAT B3GNT4 KIF5C YIF1B ARHGEF11 NHLH1 BMP1 COL2A1 SERPINA4 SNRNP70 DMRT1 SND1 PIP5K1C TRMT61A PLEKHG3 CERK NMRK2 RNF123 FOXH1 RPRM
OSGIN1 ADD2 RANGAP1 CHRND POLG MTMR9 NKX2-5 PRF1 PPP1R1A KLRC3 LMTK1 MYD88 PLEKHA6 PPP2R2B NECAB2 DNAJC22 PABPC3 GNG3 KDM5C A1CF NAP1L3 HNF1A LSR C2orf72 TRIM28
SH3GL3 CFL1 NEUROD2 MAP3K3 GLS2 REEP2 RPL21 RPS9 ITIH2 ASGR1 RIGI RGS13 COL4A5 SUPT5H WNT10B GADD45A SGTA IL17B MAP3K10 SLC30A3 PKMYT1 PPIA DUSP8 POU5F1P3 RNF31
ZFYVE9 IGSF1 KIAA0513 PIPOX SLC5A2 CHIT1 ITSN1 AAAS SLC16A2 KDM4C RND1 LCAT TMCC2 CEND1 CRYAA R3HDM4 NENF ZBTB7C ARVCF POLE GRINA PSKH1 BICRA GNMT NAPA
WDTC1 DAZL ADM2 MPHOSPH8 BCORL1 ZNF692 RNF2 SSBP3 USP19 MFGE8 ATP5F1D FBXL18 PGLYRP1 CLCN7 ESPL1 ALAS2 CPSF1 CRLF1 TAOK2 AKAP8 ABCC2 SLC22A1 SLC13A3 SLC2A11 FOXJ3
KCNH2 EEF2 DTX3 SLC6A8 ARHGAP1 RPL27A GRK6 ALB EPB42 HIP1R CXXC1 TEX14 PDE1B MEPE EVX1 EPN1 AFP HOXC11 KLRG1 COL17A1 LOXL3 SLC43A1 CAMK2B TRIM46 ATG9A
RPL7A SCRN1 GUCA1A ECE2 VRK3 PLEKHH3 SH3GL2 ATG13 CAPRIN2 LIMS2 MAST2 CNP TMEM59L PDS5B LZTR1 BTRC STK11 HPCAL4 ARID3A SYNGR3 APOL5 PDCD4 MTMR3 CHST8 CD8A
ORM1 BEGAIN ZNF324 IFIT2 MYT1L COL4A6 PRKCSH PLXNB3
